Organism: Homo sapiens
Source: Harmonizome dataset Tahoe Therapeutics Tahoe 100M Perturbation Atlas
Set type: drug perturbation
Association: gene-drug perturbation associations by differential expression of gene following drug perturbation
Measurement: gene expression by RNA-seq

Increased expression (100):
COL11A1 PCLO CADM2 UACA PCDH9 CDH6 RALGAPA1 ITGAV NTM COL3A1 RPS6 PBX3 TPT1 WSB1 HSPA5 RPS2 RPS8 ADGRV1 ANKRD12 LRRC4C MEIS2 ENO1 RPL35A RPS3 PRKD1
SMYD3 PGK1 CDH19 H1-0 RPL26 IGF2BP2 CHD1 P4HA1 BPTF ZCCHC7 HECTD1 PHIP SNX6 IRF2BP2 ZC3H12B NUCKS1 NF1 RPS16 VPS13B GREB1L NIPBL PDIA3 NALF1 NCOR1 GARRE1
USP25 NBEA ADGRL2 PRKRIP1 TTC3 CNRIP1 WDPCP FBXO17 RSL1D1 COL5A2 RBMS3 RCOR1 HMCN1 NSD1 CEP350 RPS25 PRRC2C THOC2 COL1A2 XIAP SPATS2 TRIM2 EIF1 SERF2 DLG1
DPYD ROBO1 CENPP SREBF2 ATAD2 WWOX NR2F1 SPIDR TLK1 R3HDM1 FER SIPA1L3 DNAH14 RPS17 DRC8 TMF1 MDK ADAM10 USP1 RABGAP1L HIBCH NCOA6 FOXP2 FBXO27 SMC5

Decreased expression (100):
- TSC22D2 (TSC22 domain family member 2)
- PABPC1 (poly(A) binding protein cytoplasmic 1)
- TRIO (trio Rho guanine nucleotide exchange factor)
- ATP5F1B (ATP synthase F1 subunit beta)
- HNRNPA2B1 (heterogeneous nuclear ribonucleoprotein A2/B1)
- VIM (vimentin)
- ADAM9 (ADAM metallopeptidase domain 9)
- ZNF292 (zinc finger protein 292)
- POTEF (POTE ankyrin domain family member F)
- SPAG9 (sperm associated antigen 9)
- PDE4D (phosphodiesterase 4D)
- QKI (QKI, KH domain containing RNA binding)
- KMT2C (lysine methyltransferase 2C)
- MTF2 (metal response element binding transcription factor 2)
- HSP90AA1 (heat shock protein 90 alpha family class A member 1)
- WDR43 (WD repeat domain 43)
- USP3 (ubiquitin specific peptidase 3)
- EMP1 (epithelial membrane protein 1)
- PCBP2 (poly(rC) binding protein 2)
- LHFPL6 (LHFPL tetraspan subfamily member 6)
- HSP90AB1 (heat shock protein 90 alpha family class B member 1)
- PFN1 (profilin 1)
- SYT1 (synaptotagmin 1)
- YBX1 (Y-box binding protein 1)
- SRP54 (signal recognition particle 54)
- ADGRL3 (adhesion G protein-coupled receptor L3)
- NFKBIA (NFKB inhibitor alpha)
- TRA2A (transformer 2 alpha homolog)
- PPP1R12A (protein phosphatase 1 regulatory subunit 12A)
- APP (amyloid beta precursor protein)
- ANKRD33B (ankyrin repeat domain 33B)
- ZC3HAV1 (zinc finger CCCH-type containing, antiviral 1)
- PGAP1 (post-GPI attachment to proteins inositol deacylase 1)
- RTN4 (reticulon 4)
- HS3ST5 (heparan sulfate-glucosamine 3-sulfotransferase 5)
- RAPGEF2 (Rap guanine nucleotide exchange factor 2)
- MPG (N-methylpurine DNA glycosylase)
- GALNTL6 (polypeptide N-acetylgalactosaminyltransferase like 6)
- ANXA2 (annexin A2)
- FNDC3B (fibronectin type III domain containing 3B)
- PTMA (prothymosin alpha)
- NOP58 (NOP58 ribonucleoprotein)
- RAB7A (RAB7A, member RAS oncogene family)
- HDAC9 (histone deacetylase 9)
- FBXO11 (F-box protein 11)
- RHOH (ras homolog family member H)
- ENAH (ENAH actin regulator)
- SOX5 (SRY-box transcription factor 5)
- HBS1L (HBS1 like translational GTPase)
- TBC1D12 (TBC1 domain family member 12)
- TRPS1 (transcriptional repressor GATA binding 1)
- NAP1L1 (nucleosome assembly protein 1 like 1)
- DST (dystonin)
- TMSB4X (thymosin beta 4 X-linked)
- CCN2 (cellular communication network factor 2)
- YES1 (YES proto-oncogene 1, Src family tyrosine kinase)
- RHEB (Ras homolog, mTORC1 binding)
- HMGB1 (high mobility group box 1)
- SHROOM3 (shroom family member 3)
- MKLN1 (muskelin 1)
- PALS1 (protein associated with LIN7 1, MAGUK p55 family member)
- ZNF207 (zinc finger protein 207)
- PRR16 (proline rich 16)
- THBS1 (thrombospondin 1)
- ARL13B (ARF like GTPase 13B)
- ZC3H15 (zinc finger CCCH-type containing 15)
- CITED2 (Cbp/p300 interacting transactivator with ED-rich tail 2)
- POLR2A (RNA polymerase II subunit A)
- PAWR (pro-apoptotic WT1 regulator)
- NUP58 (nucleoporin 58)
- MON2 (MON2 regulator of endosome-to-Golgi trafficking)
- CTNNA2 (catenin alpha 2)
- NFAT5 (nuclear factor of activated T cells 5)
- USP53 (ubiquitin specific peptidase 53)
- EVI5 (ecotropic viral integration site 5)
- EIF3H (eukaryotic translation initiation factor 3 subunit H)
- DDX56 (DEAD-box helicase 56)
- NRG1 (neuregulin 1)
- AKAP13 (A-kinase anchoring protein 13)
- NPM1 (nucleophosmin 1)
- CDC73 (cell division cycle 73)
- DSTN (destrin, actin depolymerizing factor)
- TMEM64 (transmembrane protein 64)
- MED13L (mediator complex subunit 13L)
- KDM5B (lysine demethylase 5B)
- FUBP1 (far upstream element binding protein 1)
- PLEKHG1 (pleckstrin homology and RhoGEF domain containing G1)
- METAP2 (methionyl aminopeptidase 2)
- PTPN12 (protein tyrosine phosphatase non-receptor type 12)
- ZEB2 (zinc finger E-box binding homeobox 2)
- IGF1R (insulin like growth factor 1 receptor)
- CNOT4 (CCR4-NOT transcription complex subunit 4)
- OSBPL8 (oxysterol binding protein like 8)
- NCAM2 (neural cell adhesion molecule 2)
- CENPF (centromere protein F)
- MRPS30 (mitochondrial ribosomal protein S30)
- GNAS (GNAS complex locus)
- RBM33 (RNA binding motif protein 33)
- MAP4K4 (mitogen-activated protein kinase kinase kinase kinase 4)
- ZNF217 (zinc finger protein 217)

Set: Vilanterol_NCI-H661
Vilanterol perturbation in NCI-H661 cell line (Tahoe Therapeutics)
